Organism: Mus musculus
Source: Enrichr library Gene Perturbations from GEO
Set type: genes differentially expressed after knockdown, knockout, mutation or overexpression of the named gene
Resource: http://www.ncbi.nlm.nih.gov/geo/

Up-regulated or higher (268):
Abcg2, Acp1, Adipor1, Ahsp, Alad, Alas2, Aldh1a1, Anp32b, Aqp1, Asah1, Asf1b, Asns, Atp5f1b, Atp5f1c, Atp5if1, Atp5pd, AY036118, B2m, BC094435, Bcl2, Birc5, Blvrb, Bnip3l, Bpgm, Bsg,
Bud31, C1qb, C1qc, C1qtnf12, Ca1, Ca2, Calm2, Ccl5, Ccna2, Ccnb2, Ccnd3, Cd24a, Cd302, Cd47, Cd74, Cd79b, Cdc25b, Cdk1, Cdr2, Cers5, Ces2g, Cited2, Cks1b, Cks2, Cldn13,
Clec7a, Cmas, Cnot3, Cox5b, Cox6a1, Creg1, Ctse, Ctss, D17H6S56E-5, Dcaf12, Ddit4, Dek, Dhrs11, Eef1a1, Eif1, Eif3g, Epb41, Epor, Ermap, Fam117a, Fcgr4, Fech, Fen1, Fut8, Gabarap,
Gabarapl2, Gclm, Ghitm, Gm10268, Gm13430, Gm2710, Gm3150, GM6453, Gmnn, Gpbp1, Gpcpd1, Gpsm2, Gpx1, Gpx4, Gstm5, Gypa, Gypc, H2-Q7, H2-T23, H2ac23, H2ax, H2az1, H3f3a, H3f5, Hagh,
Hba-a2, Hbb-b1, Hbb-b2, Hebp1, Hemgn, Herpud1, Hmbs, Hmgb2, Hmgb3, Hnrnpul1, Hpf1, Hsp90aa1, Icam4, Idh3g, Ifi27l2a, Ifrd2, Igh-VJ558, Ighg, Ighg1, Ighg2b, Ighg3, Ighm, Igkc, Igkv12-46, Igkv15-103,
Igkv4-55, Igkv4-72, Igkv6-14, Igkv6-15, Igkv6-20, Igkv6-23, Igkv6-25, Igkv8-30, Iglv1, Irf7, Isca1, Isg15, Isg20, Jchain, Jund, Kat7, Kel, Mpp1, Klf1, Lbr, Lmo2, LOC100503721, LOC100504949, LOC433053, LOC665506,
Ly6c1, Mad2l1, Marchf2, Marchf5, Mcm6, Mcm7, Metap2, Mgst3, Mki67, Mkrn1, Morf4l1-ps1, Mpeg1, Mrpl30, Mycn, Naca, Nap1l4, Ncapd2, Nde1, Nt5c3, Oaz1, Oaz1-ps, Pabpc1, Paip2, Pcna, Pigq,
Plaat3, Plcl2, Pnp, Ppia, Ppp1cb, Prdx2, Prdx3, Psca, Psmb7, Ptma, Ptprc, Rack1, Ranbp10, Rbbp7, Rbm3, Rhag, Rhd, Rnf7, Rpl11, Rpl13a, Rpl19, Rpl21, Rpl35, Rpl39, Rpl7,
Rps15a, Rps24, Rps26, Rps27l, Rps27rt, Rps3, Rps4x, Rrm1, Rrm2, Rsad2, Sdhb, Sec61g, Serinc3, Slbp, Slc25a37, Slc25a39, Slc25a51, Slc4a1, Slpi, Smc2, Smc4, Snca, Snrpe, Snrpg, Snx3,
Sod1, Specc1, St6gal1, Stard10, Stmn1, Stmp1, Supt4b, Tal1, Tcp1, Tent5c, Tgtp1, Tipin, Tk1, Tmcc2, Tmem14c, Tmem234, Tnfsf12, Trav9d-3, Trim10, Trp53inp1, Tsc22d3, Tspan33, Tspo2, Tuba1b, Tuba4a,
Tubb5, Ubac1, Ubb-ps, Ube2c, Ube2o, Ube2r2, Ube2s, Uba52, Ucp2, Urod, Uros, Usp7, Utp25, Utp3, Xpo7, Ybx3, Zfand6, Zfp36l2

Down-regulated or lower (332):
1200015M12Rik, 1200016E24RIK, 3930401B19Rik, Acta2, Actb, Actg1, Actn4, Actr2, Actr3, Adamts1, Adgre5, Akap12, Alox5ap, Amy2a4, Apoe, Arap2, Arf1, Arhgdia, Arhgdib, Arhgef1, Arid5a, Arpc1b, Arpc2, Arpc4, Arpc5,
Atp5mj, Bgn, Bhlhe40, Birc2, Birc3, Blk, Btg1, C3, C4b, Ca3, Cald1, Cpb1, Ccl19, Ccl21a, Ccnl1, Ccr6, Cd22, Cd274, Cd300lf, Cd52, Cd53, Cd72, Cd79a, Cd9, Cdc42se2,
Cebpb, Cela1, Cela2a, Cela3b, Cfd, Cfl1, Cfp, Chchd2l2, Clic1, Clic4, Clptm1, Clu, Cmip, Cnn2, Coch, Col1a2, Col4a1, Col4a2, Col7a1, Coro1a, Coro1b, Cotl1, Cox7a2l, Cox8a, Crip1,
Csf1r, Csrp1, Cst3, Ctdsp1, Ctla2a, Ctrb1, Ctrl, Ctsd, Cxcl1, Cxcl12, Cxcl13, Cxcl2, Cyba, Cyrib, Dcn, Cr2, Dstn, Dtx1, Dusp1, Dusp2, E430024C06RIK, Eef1b2, Eef1g, Eef2, Efhd2,
Egln2, Egr1, Egr3, Emc10, Enpp2, Epn1, Erdr1x, Ero1a, Errfi1, Ezr, F2r, Fau, Fhl1, Flna, Fos, Ftl2-ps, Fyn, Gm10709, Gm11702, Gm12481, Gm12508, Gm13889, Gm16374, Gm2a, Gm3579,
GM3601, Gm5526, Gm5805, Gm6402, Gm8225, Gng11, Gnl3, Gpi1, Gpx3, Grn, Gsn, H2-Oa, Hcst, Hexa, Hgs, Hmgcl, Hmox1, Hsp90ab1, Hspb1, Htra1, Icam1, Ier2, Ier3, Ifi30, Ifitm1,
Ifitm2, Ifngr1, Igfbp3, Igfbp4, Igfbp7, Il1b, Il1r2, Il6, Itga2b, Itgb2, Itm2c, Jdp2, Klf2, Laptm5, Ldha, Lgals3, Lilrb4a, Limd2, LOC100044627, LOC100503055, Lrg1, Lsm4, Lsp1, Ltb, Ly6d,
Lyz2, Macf1, Macroh2a1, Malat1, Man2a1, Map3k8, Marcks, Marco, Mcl1, Mfge8, Mgp, Mndal, Ms4a1, Msn, Mt1, Mt2, Psap, Myadm, Mycbp2, Myl12a, Myl12b, Myl6, Myl9, Napsa, Nckap1l,
Nfkb1, Nfkbia, Nfkbiz, Ngp, Niban2, Ninj1, Nrgn, Nrros, Id3, Pakap, Pdcd4, Pde4b, Pf4, Pfn1, Pgk1, Pgls, Pisd, Pkm, Pla2g2d, Plac8, Plac9, Plaur, Plbd1, Plvap, Pnlip,
Ppp1r18, Ppp2r5a, Prdx6, Procr, Prss2, Ptp4a2, Ptpn1, Ptpn18, Rab4b, Rab8a, Rac2, Rbm17, Rdh10, Rela, Rgs14, Rhob, Rhoc, Zfp36, Rpl13, Rpl22l1, Rpl23, Rpl27a, Rpl3, Rpl31-ps12, Rpl34,
Rpl35a, Rpl37a, Rpl38, Rpl41, Rpl9, Rplp1, Rplp2, Rpp21, Rps12, Rps14, Rps15, Rps16-ps2, Rps19, Rps21, Rps27a, Rps29, Rps5, Rps8, Rpsa, S100a11, S100a4, S100a6, S100a8, S100a9, Sat1,
Scarb2, Scd1, Sdc4, Selenow, Selplg, Septin9, Serpina3g, Serpina3n, Spic, Serpine2, Serping1, Sh3bgrl3, Shisa5, Skap2, Slc39a1, Smoc2, Snrnp70, Snx17, Socs3, Sparc, Spib, Sptbn1, Srebf1, Stab2, Stat3,
Stk10, Sumo2, Tagln, Tcl1b3, Tgm2, Thy1, Timp3, Tmem176b, Tmsb10, Tmsb4x, Tnfaip2, Tnfrsf1a, Tnip1, Tomm34, Tomm6, Lcp1, Tpd52, Tpm4, Try5, Tsc22d1, Tspan3, Tspan4, Tspan9, Tyrobp, Unc93b1,
Vars1, Vasp, Vim, Wdr1, Zfp36l1, Zfp46, Zyx

Gene list: Bcl2 OE mouse GSE5811 sample 2593
Study: GSE5811
